K562 ZILEUTON 100NM 24H
Homo sapiens, Enrichr library Sciplex Drug Perturbation Signatures 2025

Set type: genes differentially expressed after treatment with a drug or compound
Resource: https://jaspar.elixir.no/

Up-regulated or higher (500):
CHAMP1, CAND1, AP3S1, NMNAT1, NUCKS1, TLK1, SUCLG1, OXCT1, ACADVL, MAML2, LAMP2, ZC3H7A, ACER3, ADGRB3, VPS54, PHACTR2, WDHD1, TMX2, WT1, PBX3, PFN1, FLNA, MYH10, KIF1B, ITPR1,
IGF2R, FANCA, TNIK, MRPL14, TPM3, IGSF1, STXBP5, SLBP, TBCA, SLC3A2, SLC5A3, CMSS1, RPN2, DHX36, RBBP5, U2SURP, URI1, RPL37A, ZBTB20, RNF149, TPGS2, NRIP1, DDX52, CTSB, UBAC1,
RAB10, PDIA3, WNK4, VCP, PCDHB16, ARL15, BCL9L, TM9SF3, FAF1, MAP3K5, MBOAT2, SSR2, TESK2, MSH3, G3BP1, TMEM161B, HDLBP, SND1, KTN1, MTO1, IREB2, GLG1, RERE, LYPLA1, PRKDC,
BCL2L1, MBTPS1, RPL3, RAB3GAP2, POLR1B, PSMD2, DCTN4, TMCO1, PIAS1, NCKAP1L, SLC16A1, TALDO1, POLDIP3, CLTCL1, USP48, RNF24, MAN1A1, SMC4, DCAF16, CR1L, FASN, RRAD, BRD2, RAD51B, XRN1,
EMP3, MTHFR, CDC14A, STYXL1, SET, PCDH9, ATG5, DENND4B, ATP6V0A2, SLC38A1, PSMB1, USP37, RAB11FIP1, PLAGL1, PPIG, RUNX1, RPL21, SUPT16H, NDUFS6, CPEB4, NETO2, PRR11, WAC, MINDY3, ITSN1,
AKAP12, HERC2, CHD6, TET1, AGTPBP1, FASTKD4, DCAKD, BABAM2, PRIM2, CAMSAP2, EIF2AK1, CHCHD2, VPS8, ARHGAP28, FNBP4, BST2, TRIT1, FBXO8, GCFC2, MAGI3, COX8A, PTGES2, MAPK8IP3, COX7A2, ZNF654,
CTDSPL, GDA, RPL27A, AZIN1, RPL4, ZMYND8, RNF215, STXBP1, CKB, BAIAP2, ACTG1, AMFR, MSI2, ZNF106, EIF4G1, EZR, POC5, CD320, HBG1, ITGA2B, TSG101, ANKRD11, FAM178B, NEB, XRRA1,
SNX29, TMBIM6, TNFAIP8, FDFT1, ACSL3, PCF11, AK1, FASTKD1, RHOBTB3, RPS9, DOK7, TMED10, F11R, EPRS1, INVS, MARK2, LTBP4, ALDH1A2, CENPK, MLXIP, PAFAH1B2, FAM168A, DDOST, RTN3, SFTPA2,
SNRPA, STT3B, LUC7L, SLC25A40, HSPG2, TAPT1, TM2D1, TMEM131, MUC1, STRN, COG5, POTEF, OSBPL9, ACIN1, NAPEPLD, FAF2, RPL5, KXD1, MED27, PRRC2C, GPATCH8, CENPF, MUSK, ACACA, HM13,
HMBOX1, NFIA, PIEZO1, ENO1, DNAJB14, ECSIT, RBM26, MYO9A, FBXW2, CNST, CREBBP, FYB1, ACSL4, LRPPRC, AHNAK, USP6NL, CDK13, HSPB1, ZKSCAN1, MDK, HIBADH, PHIP, SLC25A25, RPAP2, HNRNPUL1,
JUP, DST, TSEN54, JARID2, HMOX2, MAP4K3, SLC71A2, PIGL, ABCC4, EIF5B, MEIOB, KDM7A, USP14, HNRNPD, CHEK1, EPB41, TOP2A, TSEN2, NLRP1, HADHA, BCL2L12, RSRC2, TMEM164, DLK1, GPHN,
DAPK1, MCM3, LYZ, HMGN1, RORA, RPS8, SORCS1, ITGAV, RPL32, TAFA2, EEA1, KLHL27, MARCHF7, UGGT1, OLA1, DARS1, SLC10A7, SMARCC1, SERBP1, MYO1D, ASCC1, PPP2R1B, ATF7IP2, CLIC4, TBCD,
GCLC, RUFY2, TTC27, TTL, CLNS1A, USP49, N4BP2, POM121, PHGDH, PPIP5K2, RHAG, TCTN3, IARS1, TARS1, PRR14L, METTL8, TRA2B, PCM1, POU2F1, HSP90B1, MBOAT7, NF1, TAGLN2, ZNF292, EZH2,
MTDH, RPLP1, MFSD12, KIAA1958, FNBP1, MED15, BRIP1, TCF12, RPS28, ILF3, BAZ2B, NQO2, FTL, HEXA, PTPRA, TCF25, PRKCA, LRIF1, PTRH2, NBAS, RAB3GAP1, CLASP2, UBE2H, H1-2, TMPO,
TMX4, ANKRD16, GDI2, MGAT5, HCFC1, PDE1A, PUM1, SLCO2B1, TBCK, ELOF1, NAA10, SCN9A, TMEM135, GABRG3, RPS18, FGD6, ITGB1, YME1L1, RHEB, SLC39A11, RPL14, ABI1, ABL2, CHD4, RPL18,
ORC6, LETMD1, TPK1, SLC44A2, ARHGAP18, FOXK1, TBL1X, LNPEP, SPTBN1, IGF2BP1, ADD1, CBFA2T2, CRPPA, ZNF800, GATA1, CHD7, HNRNPH1, KMT2E, NELFE, KIF2A, KDELR1, NPM1, ABCF2, PPP2R5C, LRIG2,
DHX32, CEP152, LARP4, SPAG9, SPIDR, DYNC1LI2, TOP6BL, EGFL7, SERGEF, ATAD2, VIM, RICTOR, HSPA5, ZEB1, UQCC1, WDR43, RPS5, FDPS, DNPEP, BAZ1B, PRAME, STMN1, TTF2, FAM222B, SFMBT2,
RACK1, PRPF8, CCNF, MON2, IMMP2L, ZFAND3, SNRNP200, ATXN2L, APOE, AQP3, ZNF146, XPNPEP3, DUS4L, BACH2, EGLN1, MMAB, STIL, CNOT1, MAP4, CENPP, DCP2, AAK1, RPL30, RPL13A, NPEPPS,
RPS6, MYO3B, ASXL2, SSR3, HSPA8, PLA2G12A, PPME1, NUP98, GALNT10, RRP36, LIMS1, GPS2, SEPTIN6, EIF2A, XPO1, MAGED1, SPPL3, RPLP0, SMG7, TRAP1, ABHD2, NUCB1, GTF3C2, HMGCS1, TPT1,
UBN1, DPYS, PAICS, VARS1, SSX2IP, WDPCP, TOX4, FAM193A, EXOSC10, KIDINS220, PLEC, BSG, CREG1, MPP2, SCD, RNASE3, ACAD10, NAA15, SORT1, DNAJC1, XRCC3, SMC6, COX6A1, MCAM, MBD5

Down-regulated or lower (500):
ABCB9, ACBD6, ADGRV1, ADIPOR2, ADNP, AFF1, AFF4, AGO3, AGPAT3, AGPS, AHCTF1, AHDC1, AIG1, AKAP11, AKIRIN1, AMBRA1, ANK1, ANKIB1, ANKRD12, ANKRD17, ANKRD28, ANP32B, AOPEP, AP2B1, AP3M1,
APPBP2, ARB2A, ARFGEF2, ARHGAP11B, ARHGAP12, ARHGAP6, ARHGEF12, ARID1B, ARID4B, ASF1B, ASH1L, ASH2L, ATAD2B, ATAD5, ATP1B3, ATP2A2, ATP2B1, ATP2B4, ATXN7L1, AUH, B3GALNT2, BBS4, BCL6, BMP2K, BPTF,
BTBD1, BZW2, C2CD3, CAB39, CALU, CAMKMT, CAP1, CASS4, CBFB, CBR4, CCDC57, CCDC88A, CCNY, CCT4, CDC27, CDC42BPA, CDK17, CDK6, CDR2, CENPC, CEP170, CEP192, CEP57L1, CEP95, CFAP20DC,
CHCHD3, CHD9, CHST11, CLASP1, CLASRP, CLIP1, CMAS, CMIP, CMTM4, COA1, COMT, COP1, COPA, COXFA4, CPED1, CPPED1, CREB5, CRY1, CSDE1, CSE1L, CSNK1A1, CSTPP1, CUL2, CUL3, CUX1,
CYP20A1, CYRIB, DAAM1, DBT, DCAF1, DCAF10, DCAF6, DDX46, DGKH, DHX57, DLG1, DLGAP3, DMXL1, DNAJC6, DNAJC9, DPP8, DROSHA, DSTYK, DYNC1H1, DYNLL1, EEF1D, EEF2, EEIG2, EIF2B3, EIF2S3,
EIF4E, EIF5AL1, ELOVL6, ENOSF1, EPC2, ERC1, ERC2, ERI3, ESRRB, ESYT1, EVL, EXT1, FAM135A, FAM13A, FBXL17, FBXO34, FBXW7, FGF13, FHIT, FNDC3B, FOXK2, FOXP1, FXR1, GAK, GALM,
GALNT2, GALNT5, GAPDH, GART, GATD1, GDNF, GFPT1, GIPR, GLE1, GLUL, GLYR1, GMDS, GMPR, GNAS, GNGT1, GNPDA1, GSE1, GSPT1, GTF2I, GTF2IRD1, GULP1, GYS1, HBG2, HDAC1, HIP1,
HIPK3, HNRNPM, HOOK3, HSP90AB1, ICAM1, IGF2BP2, IMMT, IPO7, KANK2, KANSL1, KAT6A, KATNBL1, KCTD11, KDM4C, KHDRBS1, KIFC3, KLHL22, KMT2A, KMT2C, KNL1, KPNB1, KRT19, KRT8, LARS1, LCOR,
LLGL2, LRBA, LRRC8B, LSM8, LUZP1, MAP3K2, MAPK1, MAPK8, MAPRE2, MARCHF3, MARK3, MARK4, MAST4, MBNL1, MBNL2, MCPH1, MDM4, MDN1, MECP2, MED13L, MLLT10, MOB1A, MORF4L2, MOSMO, MTCL2,
MVD, MYB, MYO18B, MZT2A, N4BP2L2, NANS, NBEAL1, NCAPG2, NCKAP1, NCOA2, NCOA7, NDFIP1, NDUFAB1, NDUFAF2, NEDD4L, NFAT5, NFATC2, NFATC2IP, NFX1, NIPBL, NMRAL1, NMU, NOL4L, NR3C1, NR6A1,
NRF1, NSD1, NSMAF, NUBPL, NUFIP2, NUP205, NUSAP1, OPA3, OPHN1, OSBPL3, OTUD7B, P2RX1, P4HA1, PACSIN2, PAFAH1B1, PANK3, PARK7, PARP1, PCGF3, PDE3B, PDS5A, PDS5B, PFKL, PHACTR4, PHC3,
PHF20, PHKB, PI4KA, PIBF1, PIK3CB, PIK3R4, PIP5K1C, PKM, PKN2, PLCD1, PLCL1, PLIN3, PLIN4, PLOD3, POGZ, POLA1, POLR2J3, PPP1R12A, PPP1R9B, PPP3CB, PPP4R1, PRKD3, PRPF6, PRRC2B, PSMA1,
PSMB3, PSMB7, PSMD5, PSME4, PTEN, PTP4A2, PTPN2, PTPRC, PUM2, RAB27A, RAB28, RAB6A, RAB7A, RABEP2, RAD9A, RALGAPA1, RANBP10, RAP1B, RAPGEF2, RASSF3, RBBP4, RBM6, RC3H1, RCOR1, REEP3,
REV3L, RFX2, RHBDD1, RHD, RIC1, RIPOR3, RMND5B, RNF130, RNF157, RNF213, RNFT2, ROCK1, RPL12, RPL22, RPL36A, RPS15, RPSA, RREB1, RRP1B, RSRC1, RTF1, RTN4, RUFY1, SAMD4A, SAP130,
SCAI, SCARB1, SCFD2, SEC16A, SEC23A, SEC24B, SEC31A, SEPTIN11, SEPTIN9, SERTAD2, SETD2, SETX, SF3B1, SFPQ, SGMS1, SH3BGRL, SIK3, SINHCAF, SIPA1L1, SIPA1L3, SIRT7, SKP1, SLC1A5, SLC23A1, SLC25A13,
SLC2A3, SLC35D4, SLC35E2B, SLC35F5, SLC37A3, SLC38A9, SLC39A10, SLTM, SMAD2, SMCHD1, SMG1, SMIM44, SMYD3, SNRNP70, SNTB2, SNX14, SNX3, SNX9, SORBS1, SOS1, SPATS2L, SPECC1, SPG11, SPTA1, SREBF2,
SREK1, SRP72, SSBP2, SSBP3, ST3GAL2, ST3GAL3, ST8SIA6, STAT5B, STEAP1B, STK26, SUCO, SUMF1, SUMF2, SUSD1, SYNGAP1, SYNJ2, TAC4, TAF1, TAF15, TASOR2, TBK1, TBL1XR1, TCEA1, TENM1, TENT2,
TFCP2, TFF1, TFRC, TGFB1, THEM4, TIAM2, TIMP1, TM7SF3, TMEM120B, TMEM182, TMEM87A, TMUB1, TNKS2, TNRC6C, TOM1L1, TOM1L2, TPST2, TRAPPC12, TRAPPC8, TRIM24, TRIM33, TRIM37, TRIM44, TRPM7, TSPAN14,
TTC28, TTC7B, TUBGCP2, TUT7, TWSG1, TXN2, TYW1, UBA2, UBA6, UBE2D2, UBE2K, UBE3C, UBL4A, UBN2, UBTF, UBXN2A, UBXN4, UGP2, UPF1, UPF3B, USP32, VEZT, VGLL4, VRK1, VWDE,
WDR27, WWC2, XIAP, XPO5, XRCC2, XRCC5, YES1, YWHAZ, ZC3H12C, ZCCHC10, ZCCHC7, ZDHHC14, ZDHHC17, ZFPM2, ZNF124, ZNF148, ZNF251, ZNF367, ZNF407, ZNF496, ZNF609, ZNF638, ZNF644, ZNF83, ZZZ3
